MCF7 ABT-737 1ΜM 24H
Homo sapiens, Enrichr library Sciplex Drug Perturbation Signatures 2025

Set type: genes differentially expressed after treatment with a drug or compound
Resource: https://jaspar.elixir.no/

Up-regulated or higher (498):
YWHAB, TPD52L1, TRIM44, ERC1, SMARCC2, AP4E1, ARID2, ATXN1, SQSTM1, EFR3A, RAD51B, SEC31A, FRMD5, PARP1, MRPL20, TNFRSF12A, CPLANE1, OTUD7B, TMEM181, POMT1, BICD1, HSP90AA1, MYO9A, ASF1B, EHMT1,
TSC22D2, ADCY1, AARS1, GATA3, GART, SUCLG1, MCM9, HSPA5, POLA1, UBE2L3, NRF1, TUBD1, REXO2, ACOD1, VPS45, RDX, XRCC5, UGCG, XPNPEP3, RNF213, ZFAND3, CAMKMT, CHORDC1, PTK2, HELZ,
NUFIP2, ATXN7, EIF5AL1, CCND1, SPG7, NAA25, GMDS, NPC1, ERC2, HSPBP1, SLC7A5, STAU2, ASPM, DIAPH3, ADAM10, ARHGAP11B, CLOCK, TNPO2, CHCHD2, RHPN2, ABCC1, MRPS34, ACTG1, NVL, NCAPG2,
DENND1A, ATP6V0E1, ARFGEF3, PPP2R2C, SCAI, DPY30, AGR2, GTF2F2, BRCC3, CUEDC1, PA2G4, SF3B2, WDHD1, TXNRD1, ANKFY1, AREG, PPIG, ROBO1, TUBB4B, LARGE1, MYO19, S100A14, CLTB, ZMIZ1, NDUFAB1,
TEX14, ILF2, GMPS, TMEM64, HIPK1, BAZ1A, KATNIP, TOB1, PUS7, WWP1, NQO1, KLHDC10, SQLE, GRB2, MLLT3, SAP30BP, FUT8, ATP2A3, STIP1, GALNT10, PTGES3, HEATR1, MKI67, HNRNPC, POLR2B,
SZRD1, HIP1, CBFA2T3, PHACTR2, SGO2, NFIB, SPIDR, UBL4A, CA12, R3HDM1, GTF2H3, EXOC6B, CCDC88C, GNAS, LARP4B, PGP, CYP20A1, EIF1, CSDE1, DIP2B, LARP1, CCNI, IQGAP1, ZKSCAN1, WWOX,
AMBRA1, DAG1, SKA3, ARHGDIA, POLR1D, LLGL2, NT5C2, CTBP2, TRPS1, PSMA3, SCAPER, ZC3HAV1, GPBP1, UVRAG, RBFOX2, ZCCHC7, PPM1L, CHLSN, MIB1, ZFR, UBXN2A, ATG4B, FBXO34, XRCC2, GINS1,
LRPPRC, TRIM33, ZNF367, ABR, GDI2, BDP1, STX8, RPS11, ABL1, EP400, KRT8, SAE1, PSMA4, CERS2, EEF1D, PELP1, NSD2, PI4KB, GAPDH, BRI3BP, SYTL2, HSPA9, ATP6V1C1, LUC7L, FBXW7,
MCFD2, NRG3, RUVBL2, PTGES2, RACK1, TICRR, SPATS2L, ECHS1, MRPL41, SLC39A11, NSD1, HLTF, VAMP8, ERBIN, EIF3I, WDR26, EFNA5, LNPEP, TTC3, BRCA1, TRAPPC9, BRCA2, CASZ1, PAFAH1B1, RAB6A,
LRRC58, SLC2A4RG, SLC38A12, NHS, FRYL, CTSD, PPIC, DAND5, SLC1A5, HLCS, KMT2A, DEK, ZNF609, TYK2, RET, UBR4, SCAF1, APLP2, WASHC4, MARVELD3, PTBP3, PHC3, POTEF, SON, DDX56,
MRM2, MED12L, RAB11FIP3, BTN3A3, BTBD7, NR2F2, RPS21, KIAA1191, THRAP3, ADRM1, KIF16B, CD151, PHLPP2, MRTFA, YWHAG, LGALS12, PRKCA, SND1, PPP3CA, HNRNPAB, SDHB, KPNB1, CRK, DOCK1, NCOA6,
GTSE1, CANX, ZNF638, TBL1X, MYH14, MARCHF7, TXLNA, PTEN, NHLRC2, CYB561, COX6B1, PTPRG, DHDDS, LMNB1, MBD4, DYM, BABAM2, PILRB, SMG1, RAB3GAP1, MYBL2, TKT, ERBB4, CSE1L, KRT18,
RAP1GDS1, DAGLB, SRPK1, KRT19, HNRNPH1, EPB41L5, TFAP2C, DDX46, QSOX1, BASP1, OSBPL10, RFC3, ABCC3, REPS1, WNK1, SETX, HSPA8, SFXN2, ATAD2B, NCOR2, INVS, EXT1, UBE2D2, PIP5K1A, ST3GAL1,
PPFIA1, BAG3, SEC11A, PFDN4, PPA2, PKM, CCT2, IARS1, MARK2, EDF1, KMT5B, DTNA, CHEK2, FLNA, TNRC6A, MAP4, VPS13B, ARPC2, EIF4B, SPRED2, NPLOC4, NALF1, DNAJC5, UBTF, DNMBP,
HSP90AB1, AP5S1, LRBA, PSMB7, MYO1D, DDX3X, CFAP97D1, ATAD2, CHD8, CSNK1D, PPM1E, INTS6, TANC1, RBM33, ACTN4, EFR3B, CERS6, SMC4, SFTPA2, RTCB, ESR1, EPS15L1, CLTC, CORO1C, FLNB,
CALR, ATP6V0B, CTNND2, CDK12, UBE2K, SET, HNRNPU, ATP2C1, CLDN7, CBX5, ITPR2, MCC, RPL7A, AFF4, LRP1B, CTNNA1, GTF2I, SLTM, SAPCD2, SRRM2, TOM1L2, TMEM131, EEIG1, EIF4G1, SLC12A2,
LCORL, BRIP1, S1PR3, HS6ST3, FBXO42, FAM222B, MYRIP, ATP6V0D1, GPC6, AFAP1, MYO1B, VCP, HMGB1, SLC7A1, COA1, WTAP, MRPL37, TRIM37, EXOC6, PRC1, RAD51C, MED13, ABL2, BUB3, HYOU1,
GABPB2, VOPP1, GSPT1, HNRNPA2B1, FANCI, DHX9, SIDT1, PRELID1, DHX32, LOC112694756, CYRIB, QRICH1, TUBB, TNPO1, SLF2, STK38, UGGT2, CALM1, PSMD4, CYBA, CMTM8, EIF3A, HSPA4, PSMD6, MAD1L1,
CAMTA1, CERT1, PCNT, RPS7, GNB1, MYBL1, ZNF431, UBAP2, ATXN2, LPP, PPP6R2, TPD52, ANKRD11, NRBP1, NARS2, MARK3, PSMD1, FAM133B, SAMD12, STRN3, GPHN, CCNC, PSPC1, PDE4C, ASAP1,
ASTN2, CCT5, YBX3, EEF2, GINS2, AGO2, RPS15, HSPH1, COG5, ZNF678, SPDEF, BRK1, ELOF1, CHD4, ANKRD17, SACK1D, TOP2A, CEP350, CENPP, KRCC1, ZBTB46, TRPM7, PRDX1

Down-regulated or lower (500):
ABCA12 ABCA5 ACTN1 AGO3 AHCYL2 AHNAK AK8 AKIRIN1 ANKRD44 ANKS1B ANXA11 AOPEP AP1G1 AP3S1 APBB2 APPBP2 ARFGEF1 ARFGEF2 ARHGAP21 ARHGEF3 ARID4A ARL15 ASCC3 ASH1L ATOSA
ATOX1 ATP11B ATP2A2 ATP2B1 ATP5MC1 ATP5MC2 ATP5MJ ATP8B1 ATP9A AVL9 B4GALT1 BAZ2B BBS9 BCAS3 BCL2 BCL2L13 BLTP3A BPTF BRWD1 CACNG4 CADM1 CALCR CALU CBX3 CBX4
CCDC148 CCT3 CDC123 CDK17 CENATAC CENPF CEP104 CEP95 CFLAR CHD6 CLASP1 CLDN3 CLIC4 CLINT1 CLSTN1 CMIP CNKSR3 CNOT2 COG7 COL5A1 COQ10B COQ8A COX6C COX7A2 CRADD
CREBBP CREBRF CRIM1 CRYBG1 CST3 CSTPP1 CUL3 CUX1 CYP1B1 DAAM1 DCDC2 DDR1 DDX17 DDX39B DENND2C DENR DEPTOR DICER1 DLG1 DLG5 DNAAF9 DNAJC22 DNASE2 DOK7 DSCAM
DSPP DSTN EEIG2 EIF4A1 ELAPOR1 ELF2 ELP2 EMP2 ENSA EPS15 ERBB3 ERP44 ETF1 EVL EXD3 EYA3 EZH2 EZR FAF1 FAM168A FANCA FARS2 FAXDC2 FBXL20 FBXL4
FCHSD2 FDFT1 FGF13 FNBP1L FOCAD FOS FOXO1 FOXO3 FOXP1 G3BP1 GCLC GFRA1 GGA2 GID8 GLCCI1 GLG1 GNA12 GNG12 GNGT1 GNPTAB GPATCH8 GPR137 GRAMD1A GREB1 GTF3C2
GULP1 H2AX H2BC5 HACD3 HADHA HDLBP HECW2 HELB HELZ2 HERC4 HMCN1 HMGN1 HSPA1A HUWE1 IBTK ICA1 IFI27 IFI6 IFNAR1 IGDCC3 IGF1R IGFBP5 IGSF1 IGSF3 INSR
IQANK1 IRS1 ITFG1 ITFG2 ITGB1 ITPKC ITPRID2 JARID2 JMY KAT6B KDM1B KDM2A KDM3A KIAA0319L KIAA1958 KIF13A KIF2A KITLG KLHL24 KMT2C KMT2E KYNU LAMP1 LAPTM4A LATS2
LIN7A LITAF LMNA LMTK2 LRCH3 LRIG1 LRP10 LSG1 LSM14A LTBR LY6E MAGED2 MALRD1 MAML3 MAN1A2 MAP3K1 MAP3K21 MAP3K3 MAP7 MAPK1 MAPK8IP3 MAST4 MAU2 MBTD1 MCM3AP
MDM2 MECOM MED13L MED27 MEIS2 MGP MIA3 MICU1 MICU2 MIDEAS MIPEP MOGAT1 MSH3 MTSS1 MUC16 MXD1 MYB MYLIP MYO15B MYO16 MYO1E MZT2A NAALADL2 NADSYN1 NAV2
NBEAL1 NBR1 NCAM2 NCAPD2 NCKAP5 NCOA1 NCOA2 NCOA3 NCOR1 NDUFA1 NDUFS4 NEBL NECTIN2 NEMF NFAT5 NHSL1 NIPSNAP1 NPAS3 NPNT NPY1R NR3C1 NR6A1 NRCAM NT5DC3 NUCKS1
NUMA1 NXNL2 OGA ORC4 OS9 P4HA1 PABPC1 PAICS PARD3 PARD6B PATJ PAWR PCDH7 PCED1B PCNX1 PCNX4 PCYOX1 PDS5A PDSS2 PDXK PDZRN3 PGR PGRMC1 PHF14 PHYKPL
PIK3CB PIP4K2A PITPNC1 PKP4 PLCB1 PLOD1 PLSCR1 PLXDC2 PLXNA4 PMEPA1 POGZ PPIP5K2 PPP1R12A PPP1R13B PPP1R9A PPP4R1 PRDX2 PREPL PRICKLE2 PRIM2 PRKCSH PRKRIP1 PRLR PRPF6 PRRC2B
PRRC2C PSEN1 PTPN3 PTPRK PUM1 R3HDM2 RAB31 RAB3IP RAD21 RANBP17 RASGRP1 RBM39 RC3H2 RERG RGS6 RHOBTB3 RIN2 RMND1 RMND5A RMND5B RNF168 RNGTT ROCK2 RPL10A RPL12
RPL13A RPL15 RPL28 RPL31 RPL34 RPL36 RPL36A RPL37 RPL37A RPL38 RPL8 RPLP1 RPRD2 RPS12 RPS18 RPS19 RPS23 RPS29 RPS3 RPS6 RPS6KB1 RPS8 RPS9 RTN4 RUNX1
SASH1 SBNO1 SCAF11 SCARB2 SCD SDC4 SDK1 SEMA3B SEMA3C SEPTIN6 SERINC5 SETD2 SETD5 SETDB1 SGMS1 SH3BP5 SHTN1 SIPA1L1 SKIL SLC19A1 SLC24A3 SLC25A24 SLC25A29 SLC25A43 SLC35D2
SLC35E1 SLC38A2 SLC43A2 SLC7A2 SLCO3A1 SMARCB1 SMC6 SMIM14 SNX14 SNX6 SORCS1 SOS1 SOS2 SPATS2 SPOPL SPPL2A SPSB1 SRP54 ST8SIA6 STAG2 STAM2 STARD10 STAT1 STAT3 STAT6
STK24 SULF2 SUMF1 SUSD6 SYPL1 TACC1 TANC2 TAPBP TBC1D2B TBC1D32 TBC1D5 TBC1D9 TBCD TBX2 TCF3 TENM3 TET2 TFF1 TFF3 THADA TIAM1 TLK2 TLN1 TM9SF3 TMED8
TMEM135 TMEM150C TMEM260 TMEM44 TMOD3 TMPRSS4 TNIP1 TNKS2 TOP2B TP53 TPM4 TRAPPC8 TRERF1 TRIM24 TRIM25 TRIM56 TSTD1 UBB UBC UBE2D3 UBE2H UBE3A UBL3 UBR5 UBXN7
UEVLD UGDH ULK1 USP8 USP9X VAV3 VCL VMP1 VSIG10 WHRN WIPF1 WRN XBP1 YWHAE YWHAQ YWHAZ ZDHHC20 ZDHHC7 ZER1 ZFAND6 ZFHX3 ZFP36L1 ZFYVE1 ZNF212 ZNF611
